TTC39A
Homo sapiens, Harmonizome dataset LINCS L1000 CMAP CRISPR Knockout Consensus Signatures

tetratricopeptide repeat domain 39A (NCBI Entrez Gene Database, 22996)

Link: https://ncbi.nlm.nih.gov/gene/22996
Set type: gene perturbation
Association: gene-gene associations by differential expression of gene A following perturbation of gene B
Measurement: gene expression by L1000 assay

Increased expression (250):
GAPDH, POLG2, CHKB, CD200, ITGA6, EIF2S3, DNMT3A, NRN1, IGFBP5, ADARB1, HNRNPL, CASP2, CNN3, HLTF, STEAP1, HMGB3, PRKAR2B, RPS5, CD99, DCLK1, CAV1, SLC16A1, OAT, TSPAN7, SCD,
CROCCP2, SERPINB2, COL6A3, COL6A1, PMEL, SELL, PNN, APLP2, TBL1XR1, PRDX4, COL1A2, SELENOP, EIF5A, ENO1, GREB1, PGAM1, S100A7, TUBB2A, TARDBP, DCT, ATP2B4, TRIB2, IARS2, GLUD2, PRP4K,
SEMA3C, TYMS, MMP13, SIRT3, AUH, SLC37A4, ZDHHC6, OLFM1, DHFR, SPTSSA, CCNG2, OGT, BPHL, NEO1, PANK3, SRSF1, VAMP1, ANKS1B, HMGN1, CCNA2, ANP32E, ALDH5A1, MN1, TMEM158, MCM6,
SNX1, FNBP1, COL6A2, SPOP, PPP4R3A, STT3A, FSTL1, CDC42EP3, GLO1, H2AZ1, ACAD8, MARCKSL1, NUSAP1, SET, CITED2, ADGRA3, RPL3, CTNNB1, FASN, RPL5, RALB, AMT, PFKL, ASPM, TDP2,
AP1S2, GUSBP3, COL3A1, SERINC5, PRKCB, RANBP1, CDH3, RPL13, PKD1P1, UBE2G2, ARHGEF9, LRRC40, MTARC1, CSAD, ENPP1, HACD3, CDH1, FAM3C, LRRC17, GABBR1, RPL10A, CMAHP, NPIPA1, DDX17, SCN3A,
STMN1, PRMT2, NID2, ST6GAL1, TYR, CTNNAL1, HNRNPA2B1, BNC2, KIF20A, CENPF, HMGB2, TMEM14B, CASP1, PCP4, NEAT1, ZNF589, BCHE, LMNB1, SPINK2, NUTF2, COL4A5, GLDC, CNTNAP2, GYG2, ZNF638,
SDHD, CALD1, SPARC, DSP, UPF3B, POLR1HASP, HLA-B, DNAJA3, RAPSN, FUBP1, CEP70, AGPAT1, PRPF39, LGALS2, PDP1, RDH11, SMC1A, FGFBP1, SMC4, RPS6KA5, PTMA, RAD23B, PNISR, ACP3, HMGB1,
NDN, TRA2A, PGK1, MAT2B, NPTX1, SLC25A6, NBPF10, RSRP1, HIRA, BTN2A1, RYK, EIF4A2, RBBP4, FN1, KRT6A, SYNE3, CDC7, ALG6, AP3S1, IFITM1, APOBEC3G, FLOT1, GTF2H2B, SON, MAF,
HSP90AA1, SRSF7, CLEC2B, GGA1, ENO2, PRIM1, NUDT11, PSIP1, SEC23A, IDO1, HOXB2, YWHAH, LIN28A, UGP2, PSMA1, KCNN2, PAXBP1, HSPA8, YWHAZ, BBS1, RAN, CTSK, CHMP2B, CILP, EEF1B2,
CCNE2, NDUFB6, GSE1, ACYP1, GPM6B, HLA-C, IL6R, THY1, OTUD3, INSIG1, CCNB2, LRRC15, GMCL1, TESK2, ARPC1A, EPHX2, RPL29, KNTC1, COL5A1, DDHD2, NCK1, TEX2, PNMA1, SKAP2, TPBG

Decreased expression (250):
JMJD6, SLPI, CHI3L1, CXCL8, TCN1, CRYAB, UCP2, HSPA1A, KRT7, TM9SF3, GPX3, S100P, FAM107A, SYNM, CD40, EEF1A2, ACSL1, SLC38A1, TCIM, AZGP1, MMP7, HBEGF, LCP1, PYCARD, HSPB8,
NNMT, TFF1, MT1X, MVP, TESC, TOB1, ALDH1A1, FPR1, LTF, ABCC3, VAMP8, GALNT7, IL1B, IFIT1, ABLIM1, IL6, RTN2, CNOT4, GPRC5A, KCNJ16, TNNC1, BCAS1, USP7, SGK1, PLAUR,
AMDHD2, ME1, WIPI1, TSPAN8, RFTN1, RABAC1, COX7A1, MT1M, TMEM100, SLC2A5, NEBL, ARHGEF12, MX1, ATG101, LGALS4, MGLL, RAB11FIP1, PDLIM4, SIK1, LMCD1, GSTP1, BLNK, SDC4, AGT, MT1E,
MT1HL1, TNNT1, TACSTD2, DEFB1, SCGB2A1, MSLN, CLIC3, TM4SF4, RUNX1, CLU, CYBA, CH25H, SLC12A2, TFF2, TGFA, GPX2, PSCA, IL1R2, ODAM, PITX3, E2F2, BMP2, MYBPC1, ALOX5AP, CDR2L,
ADO, CFH, ID1, SORBS2, CXCL5, PRSS8, INPP4B, ERCC1, HTATIP2, TUBA4A, G0S2, SCGB2A2, ZNF91, SLC1A1, HOMER1, PLA2G4C, PDZK1IP1, C3orf52, POLR2I, S100A11, TACC2, C3, LIMCH1, VNN1, KLK11,
MYO6, GAREM1, TUFT1, MYL6B, GRIA2, MT1F, ALDH3A1, MAP7, SERPINA1, TNFSF13, IFRD1, MXRA7, MYH2, HOPX, GRN, CHPF2, GAB2, AAMDC, NRCAM, ADGRE5, RNF128, TNFAIP6, KRT23, HMGCS2, BCL2A1,
SLC2A6, SRGN, SLN, CCND3, IFIT3, CSRP3, PDZD2, YTHDF1, VSIG4, NQO1, MAPKAPK2, KLHL41, BASP1, CCL4, SLC19A2, TNNI2, UBE2S, MAP3K8, SLC43A3, PPFIBP2, SNX11, TIMP4, TFPT, IL15, SMAD3,
CA12, DHRS2, RELB, PLPP2, IL1R1, WWC1, SERPINA3, SAMSN1, GBA1LP, MYOT, PDLIM5, TNNI1, TNFRSF12A, ECM1, BCL3, SERPINB1, STUB1, TM6SF1, SPATA2L, RPS6KA1, RIN2, SCGB1A1, NEU1, KLF9, C3AR1,
COX17, ANXA3, DRAM1, CHMP2A, CXCL6, CXCL2, VWF, SEC61A1, AQP4, SCG5, MDK, AQP3, PDK4, GPRC5C, PFKFB3, PAK1, TRPS1, APOD, ALOX5, ECHDC2, CKM, FCGR2A, TMED3, CTSE, ENTPD1,
HSPB1, TICAM1, CD70, EHD1, STIMATE, KCNJ15, SLC2A10, IRF7, PARP8, STATH, IL1RN, MT1H, MSRB1, TM7SF3, MRC2, TMEM160, TNNC2, DNAJC3, MYL1, SIX2, MANSC1, MKNK2, MYBPC2, SMAD2, WNT5A
